Gene list: CPC002 PC3 24H-phenazopyridine hydrochloride-10.0
Species: Homo sapiens
Database: Enrichr library LINCS L1000 Chem Pert
Set type: genes differentially expressed after treatment with a drug or compound
Resource: https://clue.io/

Up-regulated or higher (15):
ABI2, AK2, AMZ2, AURKA, CHTOP, CLCNKB, CLN5, DOCK6, GOSR1, KCNMA1, PAIP1, RAE1, ST6GAL1, STUB1, ZNF821

Down-regulated or lower (10):
- GRN (granulin precursor)
- ATF1 (activating transcription factor 1)
- HNRNPH3 (heterogeneous nuclear ribonucleoprotein H3)
- KLRC3 (killer cell lectin like receptor C3)
- ITIH4 (inter-alpha-trypsin inhibitor heavy chain 4)
- LGR4 (leucine rich repeat containing G protein-coupled receptor 4)
- TLCD3A (TLC domain containing 3A)
- ASAP3 (ArfGAP with SH3 domain, ankyrin repeat and PH domain 3)
- CDKN2D (cyclin dependent kinase inhibitor 2D)
- ITSN1 (intersectin 1)
